Cell-essential genes in G361NS-Cas9
Homo sapiens, BioGRID ORCS

Hit genes have a minimum BF of 3

Cells: G361NS-Cas9 (Glioblastoma Cell Line)
Setup: Timecourse, 14 Doublings
Phenotype: cell proliferation
Library: TKO (Toronto Knockout) v1 (CRISPRn, knockout, Cas9)
Format: Pool, negative selection
Genes scored: 16975
Analysis: BAGEL
Hit criterion: Score.1 (Bayes Factor) > 3.0
Study: MacLeod G (2019), PMID 30995489

Hits (1566):
KPNB1 COPA POLR2A XPO1 IMP3 CIAO2B XRN2 PSMA5 TICRR ARCN1 SSU72 INTS9 KIF11 WDR43 VARS1 POLR3A IARS1 PSMA1 FASN TOP1 MED11 DDB1 CDC16 LSM7 UTP6
CCNA2 VCP RPL18 IMP4 RACK1 RUVBL1 SRSF1 PRPF19 UPF1 NLE1 TBCD COPB1 DDX21 ATP6V1A YARS1 RBM25 LUC7L3 NOP56 POP5 MCM3 SF3B1 AURKB RPL12 CCT7 RMP64
CLTC EFTUD2 NAT10 PSMB1 RCC1 DHX15 EEF2 ATP5F1D PDCD11 ZNF407 NOP16 PSMG3 LAS1L CDK6 TRRAP CENPE SACM1L MAK16 WDR3 RPA1 RRM1 DONSON TSR1 SMC2 CCT2
HAPSTR1 POLR2L SARS1 SUPT6H BUD31 TPX2 FARSB RPS19BP1 VPS28 ATP5F1B DHX37 LRR1 RTF1 KAT8 TARS2 CENPA RPP40 CHMP4B PSMC2 UTP4 TXNL4A CHMP2A BCL2L1 NAPA MED12
SNW1 OSGEP POLR1C NFS1 PSMG1 CUL3 RRS1 PSMD8 WDR33 HGS NSF MRPL13 THOC2 PSMD14 RMP24 U2AF2 TTC27 WDR70 UTP25 USP39 NOL6 KIF23 PSMA7 VHL CHEK1
PSMB4 RPL31 EXOSC8 GNL2 NOL10 SF3B3 HNRNPU NAE1 CHD4 CDK9 NELFB SAE1 DBR1 MRPS14 MED26 CNOT2 POLR1A RUVBL2 SKA3 PRMT1 SMG7 ANAPC4 ICE2 CEBPZ ATP2A2
HSCB ELP5 ISCU ARFRP1 TWNK DIMT1 USPL1 CUL1 UBA1 COPS6 CTDP1 POLR3K RPN1 PTPA CDC5L GARS1 MUS81 EXOSC6 RCL1 HSD17B12 PHB2 DDX52 WDR75 CSTF1 CENPK
ANAPC5 MRPS24 NVL PPIL4 MYC PSMB7 UTP23 PCID2 NUP205 CENPM MIS18BP1 SPDL1 PTCD3 NUDT21 TRIM37 CPSF2 OXA1L CPSF6 SFPQ SKIC8 EIF4A3 POLE2 WDR74 RPS5 ISG20L2
NCAPH2 POLR2B DNAAF10 FBL DDX18 EXOSC4 COX10 HJURP GINS3 POLA1 MED9 COPB2 CCND1 CCT3 TERF2 MASTL PES1 PRPF8 SMC5 HYOU1 DDX46 LARS1 CCT4 UPF2 WDHD1
LONP1 DPAGT1 FARSA SYS1 GUK1 MDM2 TRAPPC1 RAE1 RABGGTB TUBGCP2 NARS1 TRIM28 NOPCHAP1 CINP HAUS5 PSMD11 DDX41 PSMD3 SRBD1 RAD51D COPS3 CENATAC TINF2 NCAPG2 NDC80
PSMC3 MED30 NRF1 GTPBP4 THOC5 AFG2A RIOK2 RRP9 NXT1 SRSF7 SRSF2 ELP4 ZBTB35 STAG1 ILK VRK1 ALG1 KIF18A FEN1 EIF2B5 RNGTT CENPW ECT2 CIAO1 NGLY1
RNF19A NDUFA11 PMPCB HDAC3 NOC4L CSTF3 HINFP BLM ALG2 PCF11 TUBG1 CDC123 LIAS NUCLEOLIN NSMCE3 CHP1 SCAP NDUFAF5 KLF16 FAM50A RTF2 METAP1 NPLOC4 UBA2 HCFC1
EIF2S1 MYBL2 ACTL6A DDX23 WEE1 YARS2 RPS2 PRPF38B SPC24 BYSL PAXIP1 TONSL CHERP DIS3 RFC2 COPZ1 KANSL2 NUBP1 DYNLRB1 ARIH1 BAZ1B BRAT1 KNL1 PCNA TTF1
SEPSECS COA7 NDUFS2 SCFD1 POLR2E PWP2 POLR2D CHMP6 EFL1 POLR1B AIRIM ATP5F1A INTS10 TCP1 YJU2 DAD1 BRIX1 NDUFB10 MED20 UTP20 CPOX SOD1 CNOT3 PKMYT1 CCNB1
CCNK EIF3I EMSY SKA1 NAA15 IPO7 NCBP1 PPP1R12A FNTB EIF3M IPO4 TUBGCP3 POLR2C RPL8 PRMT5 POLR3H MARS2 GTF3C1 DDOST WDR77 HUWE1 DNTTIP2 ACSL3 SF3B5 NDOR1
CPSF3 MMS19 RANGAP1 DROSHA UTP14A TIMM22 DLX1 USP36 PMPCA TOP2A MRPL39 NDUFAB1 DHX33 DHX36 CIAO3 SSBP4 VPS45 NDUFA10 CDK2 EME1 RPL27A NOP2 MED1 ROMO1 RPP38
MYBBP1A PHF12 THG1L MRPL46 OGT SF3B2 TBCC DSN1 SNIP1 ATP6V1C1 UTP11 AFG3L2 MRPL12 TIMM10 PRDM16 UROS COX5B CLP1 DDX6 POLR2H POLR3C SOX9 GPKOW NSL1 ELP2
KANSL1 LTO1 FBXW11 EIF3B BRIP1 CEP57 ALG11 IPO11 HTATSF1 MDN1 RAD51C ERCC3 SEC61A1 EXOSC3 SLC35A1 DCLRE1B DLX2 TUBD1 AASDHPPT HEATR1 ANAPC2 ZNF574 NDUFAF3 NBAS CPSF4
POP1 UBTF TAF1A ACTR10 ZNF598 DPM3 MRPL37 SRP54 PSMD1 GINS2 SS18L2 COX4I1 NOP14 ELP6 ALG14 SOD2 SPOUT1 SF1 CDCA8 GTF2B DDX47 SBNO1 SLC35B1 AARS2 CKAP5
OIP5 SDAD1 GINS4 POLR2G RINT1 RFC1 HSPA14 SLC7A6OS MRPS11 QARS1 POLR1E KMT5B PAFAH1B1 DNM1L USP7 TARS1 GPS1 CCT6A MCM3AP AAMP CDC20 RPRD1B USP8 EIF6 INTS4
RBM48 EAF1 DMAP1 LAMTOR2 RACGAP1 WARS1 LMTK1 KRI1 HUS1 MED6 PRPF31 UTP18 EIF3A PTPN23 PRPF4 RPS13 NOL9 MMS22L TRMT112 CSNK1A1 GRPEL1 WNK1 PNO1 TAF6 MARK2
WDR83 RPLP2 DHPS TRMT6 GET1 TACC3 DTL SKP2 TIMM50 RBBP6 SMC1A ILF2 ELP3 RPS21 TRAIP HSPA9 ELL MRPS35 RHPN1 LSM11 MED16 PRPF3 ZNHIT6 VPS25 NAA10
WDR73 YY1 NIP7 IWS1 KANSL3 MRPL38 RPN2 NAA25 MRPL4 BUB3 GPN3 DDX42 ODR4 TLN1 METAP2 MRPL20 PSMB2 PPP1R15B FANCI SART3 MRPS5 RCC1L CWC22 TTI1 SLU7
NDUFS1 IPO9 PLRG1 RRP12 DNAJA3 MED22 TIMM44 GEMIN5 ECD SHOC2 UQCRC1 NUMA1 PDRG1 CFDP1 MRPL43 TXNDC17 NUP85 MCMBP RPP14 WSB2 DPH2 CAB39 MCM4 TRAPPC11 PREB
LSM4 RBM19 NDUFA2 LRPPRC DDI2 SLC25A19 NUP133 TAF1B ATP6V0C RFC5 BIRC5 PPWD1 EIF2B1 EIF2B2 RPF2 SEC13 CLASRP COA5 TEDC1 RRP1 PSMB3 NUBPL ELAC2 MPHOSPH10 SRRM1
ILF3 NSMCE4A RPF1 POLR1H CIP2A SEPHS1 SEC62 NSMCE2 TTC1 BUD23 NUP88 TTK MAD2L1BP VPS33A RPP21 BRAP MDH2 DDX56 TNPO3 SNRNP200 ELN NDUFA13 PABPN1 RPS4X TIMM29
ITGB1 PNPT1 SNRPE EIF3K HNRNPA2B1 ZZZ3 NELFA MRPL22 GSPT1 HAUS4 INTS8 ACACA CHCHD1 MRPL57 PSMA2 MFAP1 UFSP2 RSL1D1 GTF3C5 GPN1 FANCC FBXW7 RFC4 LSS CDK4
DDX55 DDX20 TTI2 PHB1 COG2 MED14 PPP1CA STK35 POLA2 DDX1 TIMMDC1 MRPL28 FIP1L1 RPS29 ALG13 MRPL45 SNAPC2 MBTPS2 ZC3H8 OXLD1 PDS5B PPAN ZPR1 NAPG UFL1
MRPL23 DNAJC9 SURF6 DRAP1 TMEM41B RAD9A TSG101 TLCD1 EIF4E CS GET3 VARS2 U2AF1 FLCN DDX27 SPRTN EPRS1 ERCC4 RPL7 RAD1 MRPS28 HARS2 MRPL53 RPL4 COPE
POLR2I CAP1 COQ5 NCKAP1 PRKAR1A PSMC5 PAK1IP1 HNRNPH1 PFDN2 EIF5B USP37 SMC4 RRM2 EIF4ENIF1 PSMA3 MRTO4 PSTK CENPI ATP5PB ZNF789 RPL13 MIPEP BUB1B RNF113A ZNF830
TEFM RPUSD4 PLK1 FTSJ3 MARS1 RARS2 SNRNP70 GTF3C3 RPA2 TSR2 PGK1 NUDC DCTN5 PPP6C NUP214 PRKRIP1 RPL19 MRPL21 TFB1M FSAF1 KNTC1 QRSL1 CYB5R4 ACTN4 CDS2
MCM7 IARS2 NAA20 HAUS3 RPL9 ZEB2 GRB2 USP5 POC1B MCM5 SF3A2 TIPRL MRGBP PUM3 BRCA1 MRPS16 WDR82 SYMPK SRRT DGCR8 PSMD13 SNRPD2 MTA2 ZMIZ1 ARL2
MRPL51 NOL8 CLASP1 RFC3 TPR OTUD5 ORC6 MRPL11 SCD FECH SNUPN DDX39B COX15 SMNDC1 VPS13D YJU2B CDC37 FARS2 CUL2 ABHD11 CEP192 YEATS4 MFN2 NCBP2 NOP9
UFSP1 SNRPF PELO DNA2 BLTP2 MCM6 UBL5 SEL1L DHDDS NEDD1 MATR3 PPP1R10 TOPBP1 MEPCE MED17 FKBP6 PPME1 MCM2 FANCA PRC1 DOT1L SPCS3 TMED10 FDFT1 TRNAU1AP
XRN1 ISCA2 RPS11 HEATR6 VMA12 MRPS2 HSPA5 CEP97 SLC25A26 TAF12 LSG1 NDUFA6 THOC7 ORC5 COPRS TBCA IBA57 EIF1 NDUFB9 SPMIP4 MED7 PSMA4 SMG9 MRPL34 NR2F2
UNC119 VPS18 SF3A3 RPLP1 UQCRFS1 INTS3 ZWILCH MRPS15 MED23 GATAD2A TYW2 HMBS TRIP6 GADD45GIP1 PRELID3B HARS1 SON METTL16 E2F3 SARS2 AFG2B UBA3 BRD8 MED29 SPTSSA
XAB2 RPL10 CENPP DHX9 PET117 JUND IL3 NKAP GLRX5 PAXBP1 ATR NCAPG STX18 DSCC1 SNU13 TEX10 THAP7 NOLC1 SCO1 SGF29 AGO2 NUF2 OTUD6B SGO1 USP42
POLR1G RPS9 CTU2 ACTR1A SRP72 LIG1 EWSR1 ZYX UFC1 CDCA5 RPLP0 UPP1 BRF2 POP4 ENO1 SQLE SPAG5 GALK1 TRIAP1 NDUFB7 PCBP1 CDIN1 LRIG1 TUBGCP6 CCP110
RPAP2 SMG1 HM13 UROD PPIL2 INTS14 CTR9 PSMC6 SPC25 RPS18 SPHK1 CTCF MRPL9 EXOSC9 ANAPC13 THAP12 CCT5 LIG4 MTO1 COQ4 VPS54 CSTB GBF1 CARS2 XRCC3
SNRPD3 MRPS9 TAF2 PRPF39 LTV1 MRPL18 ANKRD36C COQ2 NSUN5 RTEL1 NDUFB5 SLIRP-OT1 ZNF217 NDUFB2 MED25 NDUFC2 TOP3A HASPIN RALGAPA1 TAF1C NOP58 TAF6L CDC25B TUFM GTF2H4
CAPRIN1 MRPS25 TRAPPC3 PSMG4 GFM2 GRWD1 ATP6V0B MRPS6 WBP1 HNRNPK EXOSC10 TFR2 NSRP1 POLR3F NAA38 TRMT61A KCMF1 IGBP1 RRAGA NHLRC2 DHX16 MTREX PSMD4 PABIR1 PRORP
B3GALT2 PSMB5 PNN SEPTIN7 SNAPC3 NAA50 ABCF1 SCAND1 ABCB7 DCTN2 FAAP100 MED18 CFAP144 ERCC2 SAMM50 TRMT5 MRPS18A HMGCS1 NCAPD2 TXNL4B ZCCHC9 GTF2E1 RBM17 RNF139 NELFCD
CENPQ RAC1 CYBRD1 SLC30A9 MSI2 CDAN1 ITGA5 NUP155 DHX8 MIMS1 PNKP CPSF1 PRKRA CENPF NDUFB8 GLRX3 LIN52 DDX24 BOP1 TRUB2 ELP1 ATMIN SRFBP1 UQCRQ UTP3
INTS7 EIF4H PPP2R1A VIRMA POLG TBP GTF2E2 ACTR3 GNL3 TAF1 MRPS7 MED10 RPP25L RPL10A PRDX2 C8orf33 SIX5 CLDN3 TBX21 PRPF40A POLE3 NMT1 ORC3 NUP107 HECTD1
ZPBP DNAJC21 POP7 GTF2A1 MYH9 PGGT1B RPP30 INCENP PDCD5 FLT3LG ZNF283 KRR1 KIN MRPL40 NDUFB6 DOLPP1 ARMC7 DLG5 IGIP RPL38 KLF5 MRPL49 NR2C2AP CLEC3B TUT1
CRNKL1 TIMELESS H4C1 NDUFS8 PMVK HSPA8 MKI67 ATP5F1C SUPV3L1 RBM12 BRF1 NOP10 PI4KA PHAX DPY19L4 METTL3 SLC17A7 SNF8 JADE1 CENPX ACO2 EIF4A1 SNRPB ZMAT5 LYPD2
UFM1 SUGT1 SUDS3 PPP1R7 RNPC3 SLC25A10 KDELR2 UXT DNAJC12 RBMX PPP4C RSBN1L PPP2CA RNF20 POLR1F TIMM23 ELMOD3 UBC CUEDC1 ZC3H10 TAF5 TAF13 EXOSC1 MED28 ACTG1
COQ3 VCPIP1 ATP5ME ZNF580 IFT70B COMTD1 GIT2 CFAP36 EXOSC2 TSEN54 EIF1AD CNTROB UCHL5 EIF3L PIGV G6PD ATRX CREB3L1 ATP6V0E1 ELL3 DCPS OR7G3 CARS1 BCDIN3D BMS1
SCO2 TSFM PDCD7 MRPL15 NHP2 RAB34 GPR20 GTF2A2 SRSF11 CENPN RPS6KB1 UBA5 GET4 GTF3C2 IRS2 ADHFE1 ADAT3 VMP1 RBM28 MAD2L2 GGT7 PLCG1 MBTPS1 RTN4IP1 ACBD4
NR2F1 RAD21 ZNF394 POC5 NXF1 NEMF DDIT4 INTS1 OXSM G3BP1 ANKRD49 WAPL SALL1 NPAT KDM5C LDB1 MS4A7 PTPN11 KTI12 DNMT1 SNRNP48 POFUT4 MRPL33 UBE2G2 KPNA2
MRPS10 ORC2 NUP98 SYVN1 MTRFR SMC6 GFER PPP1R18 COP1 LIN54 KRT79 C1QBP MED4 ATP6V1B2 ZBTB11 WARS2 PRR13 RFT1 TKT DOLK U2SURP MRPS23 CBLL1 TMEM165 PPP1R15A
CHD1 FOXD1 POLG2 BICD2 DARS1 GCN1 CEBPE IPO13 YKT6 ACTB EEF1AKMT3 POR PRP4K ATRN H2AX SIPA1 CHAF1A SNX22 ANAPC10 C9orf78 ABCF2 GSDMD XYLT2 KAT2A LBH
GMCL1 ATP6V1D ABRAXAS1 MRPS26 STN1 MRPS18C CBX4 RNF214 OTOS REDIC1 ARL3 PPFIBP1 SRSF3 RABGEF1 PSMD12 BHLHA15 RPS15A STK39 CENPO COPS4 SPTLC2 AGK ZNF143 QRICH1 USP1
EIF3G PFDN1 MTBP MTERF1 FNBP4 PPP3R1 MED27 GTPBP3 AMZ2 SOS1 ANP32E C19orf25 SLC31A2 DNAAF2 MROH6 RABGGTA PTK2 KCTD5 CBL SNAPC4 SMG5 GPR22 PARD6B MCM10 HNRNPM
RNF168 OPA1 MORF4L2 POLRMT DAP3 UFD1 NDUFAF6 TNFRSF1B P4HA2 H3C12 RBFA IFRD2 DAZAP1 CTDSP2 SMG8 ANKLE1 ATF7 NKAPD1 XPO5 BARD1 DDX49 NUP160 PFDN4 RANBP2 TERF1
COA3 SEC16A DPYSL4 EPS15L1 CAMKV MMD PROB1 DDX59 ATP6V1E1 TAF4 EIF2S3 FBLN7 RPL22L1 NUFIP1 SECTM1 NOL12 TFAM RPL3 DCP2 USP48 GLUL OR4D10 UQCRB DUS4L PPM1D
GABARAP COX6B1 NAA80 MBOAT2 SNCB ZBED2 TEN1 DARS2 ARPC4 ASIP LIPT1 KIF2C FLVCR2 PACS1 NDUFB11 CDC6 TBL3 EIF2B3 RPL11 LAMTOR4 KCTD11 FSBP BCL2L2 LINC02897 IL31RA
MKRN2OS MNT CCDC179 DMRTC2 YY1AP1 CENPL UTP15 AGAP2 XRCC5 PLEKHH1 GOSR2 ERAL1 EIF4G1 RBM43 MAP3K12 SMIM29 PPP1CB SPDYC TEX19 WDR46 CHAF1B BCL7B CHAMP1 DPH1 NUDT4
TRAPPC13 SCAMP4 AARS1 LYRM4 VPS53 KIFBP ZNF660 CNIH2 APEX2 KARS1 GPR162 PFDN6 HSP90B1 LENG1 METTL25 FANCL USP32 TMEM179B GRSF1 MTIF2 ERCC6L FZD9 KLHDC8A COMMD10 NDUFA5
PGRMC2 PPRC1 LARS2 PTMS VXN BCAS2 PAGE1 CCL26 PDCD10 ZFAND2A WRAP53 RRP36 CRIPT KLHL7 SAMHD1 SLC39A1 CCS RBM14 ORC4 DPM2 SLC16A5 EHMT1 CAPZB ESPL1 NCAPH
DHX38 MRPL41 IFI35 BORA CYP4Z1 MFN1 ZMYND8 ZNF419 IKBKG TIMM13 MS4A4E DRC2 GFM1 ZNF784 PILRA NDUFAF1 CYRIB ZEB1 SCYL2 TSPAN12 MNAT1 TJP3 NDUFA1 LCE6A KLHL11
IFT22 NPHP1 EBNA1BP2 LINC01558 CXADR HELLS PRKAB2 ZSCAN25 IFITM2 RPUSD3 MRPL47 ANAPC15 AIFM1 YTHDC1 SDCBP GATAD2B SLC6A14 MALSU1 CLRN3 MRPL44 FLII XRCC4 RBM18 CADM4 URB2
CD300C STX1A PNPLA8 ABRA UBE2T SNRNP35 MYL6 ZNHIT3 RNMT CDT1 CCNH CDC23 LRRC43 UNC45A CDK12 SEH1L
